Organism: Homo sapiens
Source: Harmonizome dataset LINCS L1000 CMAP Chemical Perturbation Consensus Signatures
Set type: small molecule perturbation
Association: gene-small molecule associations by differential expression of gene following small molecule perturbation
Measurement: gene expression by L1000 assay

Increased expression (228):
B3GALT5, BRME1, DNAJC7, PLEKHA1, SMARCC1, ZNF446, TNPO3, CABIN1, ALOX12B, HTR4, DHRS9, CYB561D2, SNRPD3, SMG9, ERCC3, IMPDH1, CDK5RAP1, CCT2, CUL1, TOP3B, MCHR1, CD5, FKBP4, SNRPA, PUM1,
LOXL3, ZNF767P, USH1C, AGBL2, AMHR2, RPS26, HMOX2, DUS2, GDNF, SMO, TEDC2, SMPD3, PPIL2, LIG3, P2RY4, OR2W1, SNF8, LONP1, PI4KA, SLC25A5, PSMD11, EFNA4, TRMU, THOC5, NSUN5P1,
HPCAL1, NEIL3, BTNL2, RLBP1, UTP6, ACTL8, POLM, DDX23, UBE2I, KIF24, ARHGAP32, ANGPTL4, FAM153A, SLC2A11, RHPN1-AS1, GPR162, COASY, EIF6, ZNF3, DIDO1, CLUHP3, SDF2L1, EPHB4, TCOF1, DHX58,
NCAPH, RTCB, SLC7A4, SORCS3, NFX1, ZNF212, GRAMD1B, MUC2, SCAND2P, INVS, ITM2C, H2BC9, PSMD1, H4C7, NAGPA, MICAL3, NXPH3, OGFR, UBE2L3, ZNF215, NUP62CL, RHOT2, NETO2, PIAS1, ILKAP,
ARHGEF16, IFNA14, SIRT6, OGDH, GAL3ST1, CHST5, MYB, ARSF, C22orf46P, NUDC, FASTK, PPY2P, GJC1, WDR73, TRNAU1AP, VILL, TREML2, UCKL1, ADM2, LY6E, ZC3H7B, PA2G4, CEACAM4, HCFC1, CHRNA6,
TRMT2A, RPS9, GNB1L, CALML5, RAC2, ATP5F1B, BCR, PDE8A, LRCH4, CPLANE2, CA9, SPECC1L, ARHGAP25, MCM3AP, ARL14, BAIAP3, RAD52, CTDSP2, KCNK7, PLCG1, SETDB1, KBTBD11, ARVCF, ZNF280A, TACO1,
C1orf35, PRR13, CDT1, AAAS, TTLL4, UBN1, RNF186, MGRN1, MARS1, SERHL2, PGAP1, FASN, SON, DDX56, COL9A3, LORICRIN, DUSP1, PRPF8, BAZ1B, NOP56, MTMR11, SNX29, CNOT1, ACE, H2AC8,
ADRM1, ZNF74, CABP5, EDN3, TMEM151B, TOMM40, SUGP1, IK, IFNB1, NEMP1, CARS1, HNRNPA1, SOSTDC1, IPPK, CAMK1G, PRAME, ZNF609, SMARCB1, SP110, ATP4B, TUFM, LUC7L, NUP85, SLC30A3, CTDP1,
OTUB2, CLDN15, MTNAP1, FRK, PNMA8A, ACO1, LHCGR, CS, KDM4B, AHNAK, RAB36, RBMS2, KRT32, BRD4, AP1B1, EIF3K, SDF4, YIF1B, OR2B6, ZNF207, EFCAB6, ARMC7, INSL5, CLK2, HOMER3,
NAGK, GUCY2D, TRIM27

Decreased expression (207):
VAPA, RAP1A, MYL12B, OXCT1, PPP4R1, ITGAV, SNCA, RAP2A, OXSR1, NINJ2, TRIB1, MYL12A, ARB2A, MILR1, ITGB2, RAB33B, RAP2B, GALNT1, AHR, ATMIN, IMPA1, GLS, HAS1, SPIN1, UBE2D1,
FUBP3, NAA50, CYRIB, CPNE3, TMOD1, PSMG2, GMFB, TCEAL4, FPR1, UBE2NL, SRPRB, DNAJB14, SEH1L, C1D, TAF5L, LRRC40, YTHDF3, SOS2, COX16, PFDN4, IFNGR1, MEGF9, MAPK6, UBXN2B, RGN,
ACTR3, SMC5, SLC4A1, ACSL4, TAGLN, HADHB, APPL1, SLC12A8, ABI1, DCUN1D1, GOLT1B, IFI30, NR1D2, PRKCI, UBL3, HES2, TMX1, AREL1, WSB2, UFL1, ATF2, PDCL, ACVR2A, LYPLA1, SLC16A7,
TAF2, PPP1CB, TCTA, PDP1, DLGAP5, TFAM, B3GALNT1, PSG7, BMI1, ACBD3, HIF1A, RP2, RPIA, GUCY1A2, GSK3B, ATP13A3, SUSD6, USP32P2, GNA15, PCF11, ENC1, GMNN, C1GALT1, AMOTL2, TMED7,
NFAT5, RB1, SORL1, STX6, FAM110B, IL1RAP, G3BP1, THAP12, RAB7A, ACSL1, AIM2, YIPF4, ALDH6A1, PRAMEF12, C5orf22, LHPP, VGLL3, RMDN1, TM9SF2, SNRPG, LZTS3, ARID4A, HBD, C9orf78, IRF6,
DNM1L, AZI2, TMEM106B, ZNF468, FABP4, LUM, KLF12, LAMP2, SAMSN1, SLC25A32, LAMC2, ANKRD12, CDK14, ANKRD27, RAB6A, PIK3R1, SOCS5, ZNF410, KLHL2, KPNA3, KRTAP1-1, COMMD8, PTP4A2, FZD1, RECQL,
MBIP, CXCL2, LEPR, GPD1L, GOLPH3, AHSP, LY75, IL15, CYP1B1, HPRT1, PPP3CC, SGK1, PLEKHF1, ICAM3, VBP1, STS, CRISP3, UBE2W, DCBLD2, TSPY1, JAG1, DCN, ADAMTS5, CRISPLD2, ONECUT2,
UBE2N, CLASP2, NUP54, FBXO34, RBM12B, STAC, HAMP, IPCEF1, EPB41L2, ENPP4, GPR183, ZNF556, ITGBL1, PPM1B, MICU2, ENDOD1, ZNF292, PIK3C2A, PGM3, BCAS2, METTL18, SMAD7, CCNA2, HNMT, OBI1,
PDLIM3, ATP7A, ZPR1, TMEM183A, NAMPT, SUMO4, ADARB1

Gene set: BRD-K14756138
